Gene list: Ixazomib_NCI-H2030
Species: Homo sapiens
Database: Harmonizome dataset Tahoe Therapeutics Tahoe 100M Perturbation Atlas
Description: Ixazomib perturbation in NCI-H2030 cell line (Tahoe Therapeutics)
Set type: drug perturbation
Association: gene-drug perturbation associations by differential expression of gene following drug perturbation
Measurement: gene expression by RNA-seq

Increased expression (100):
PDE4D, ROBO2, PITPNC1, THSD4, DOCK4, FNDC3B, SMOC1, ERO1A, IGFBP3, SAMD4A, CMIP, ARHGAP26, NFAT5, EGFR, GBE1, DOCK5, SHANK2, PYGL, SVIL, LPP, KYNU, HIVEP2, SIPA1L1, PTPRM, TBC1D8,
TRIO, EXT1, FMNL2, ATXN1, GLIS3, VPS13B, FTH1, RPL35A, PARD3, IMMP2L, AGAP1, USP34, PHLDB2, RAD51B, EHBP1, UTRN, NEBL, HLA-B, NDRG1, HERC4, MTHFD1L, NF1, BASP1, TPT1, IGF2,
MYO1E, KCNMA1, UBASH3B, FLNB, DST, CUX1, ASAP1, EXOC6B, HLA-A, MAML3, RICTOR, PTPRG, PDE10A, ARIH1, PDLIM5, MYOF, ZSWIM6, CSGALNACT1, IER3, TANC2, CYTH1, STC1, SNX14, MT2A, LDHA,
PATJ, MGAT5, PTPRJ, GOLGA4, NR4A2, SMAD2, RPLP1, CAVIN1, PLOD2, PMEPA1, KMT2C, EIF4G3, TBC1D22A, ITGB5, FOXP1, RNF216, AKAP12, LOXL2, NPAS2, ACTN1, SBF2, MAP3K5, TGFBI, NHS, SLC39A14

Decreased expression (100):
HSP90AB1 HSP90AA1 RPS27A FGB UBC NPM1 TXNRD1 GRAMD1B TM4SF1 TOP2A PABPC1 RPL23 PTMA TPM3 POTEF ENO1 VIM AP2B1 RTN4 TMSB10 PDIA6 PRKDC YBX1 HNRNPA2B1 RPL4
XRCC5 TFPI2 ITGB1 WDR43 DNAJC5 CCT5 PSMD14 HSPA5 MKI67 AHNAK GAPDH CALM2 PKM EEF2 HSP90B1 NAMPT ARL6IP1 LRPPRC LANCL1 EEF1G ANLN BIRC3 RHOA MYL6 RHEB
SET ECT2 CALU FAM168A HSPA8 HNRNPH3 TPX2 SERBP1 TNPO1 HDGF FXR1 ERRFI1 SFPQ DLGAP5 EIF4A1 NUSAP1 NUCKS1 USP3 HSPA9 EEF1A1 S100A6 YBX3 NUP58 SYNCRIP NQO1
TUBA1B TPD52 SLC2A3 PTGES3 YWHAE ACTR2 CCT8 PDIA4 XPO1 PPP2R2A RPS4Y1 SLC38A2 HNRNPDL LDHB FGG IPO7 HNRNPA1 NAP1L1 HNRNPUL2 RAD21 CTNNB1 PSMD11 DYRK1A JUN TAGLN2
